Silenced gene: LTB4R
Species: Homo sapiens
Database: CM4AI KOLF21J CRISPRi Gene Perturbation Atlas, Harmonizome

Up-regulated genes (224):
COX8A, GPR108, NIPAL3, COL8A2, SASH3, SLC26A4, ZSCAN4, IRX5, AP2B1, SMIM18, ETNPPL, C10orf53, H2AC1, KRT222, TRAT1, SENP2, SPMIP10, ASB17, DMRTC1B, TEKT5, CNTF, CNKSR2, TEX38, LRIT3, APOH,
CNIH1, NDUFAF1, KLHDC1, ROS1, GLE1, CIBAR2, TEX13B, KRABD3, CFB, FOLR2, BEND2, RFX6, SLC12A3, SCGN, LRRC28, ZNF600, AASS, MATK, TAF7L, KCNJ6, ZNF879, C3orf22, LONRF1, FAM216B, ECM1,
FOXA2, CPHXL2, SERPINC1, TRAPPC1, MAP3K14, UCP2, PNRC1, SLC6A4, SIGLEC15, PLVAP, RNF181, SMAP1, SPATA4, AEN, CENPF, KCMF1, PTPN22, DPM1, CMTM5, SLC7A9, GPALPP1, PCDHA2, ACTL10, GPR75, RLN2,
SLC6A3, VCPIP1, TMEM276-ZFTRAF1, SYTL4, SLC35G6, CHRD, DYNAP, SLC35H1, COXFA4L3, MYOM3, TLR1, SLC17A8, SOSTDC1, GPD1, CHRM1, TEKT2, TUBAL3, S100A5, UBE2J2, DDX53, MYADML2, VPS26C, CLCA1, LGI3, ALDH3A1,
C13orf46, ARL5C, FBXO40, LMX1A, ANKRD20A1, IFITM3, LYVE1, ORAI1, GABRB2, C5AR2, GABRR2, OR9H1, ZNF319, MYO16, LOC124900192, NLRP12, POU2AF1, MAST3, TNS4, BMP3, SHARPIN, OR51M1, WFDC10A, LY6G5C, CCNB3,
SH2D6, HFE, ASB4, SLC32A1, TMX1, TICAM1, SIRPG, POTEI, PRKN, EID1, C8orf90, CLEC4C, ULK2, SLC22A13, OR5H6, S100Z, ZKSCAN4, LST1, SFTA2, RSPH10B, C20orf144, ZNF628, PAM16, PTK6, GPAT2,
SPMIP1, XCR1, GPR85, TTLL4, CARD9, KDM5A, ELMOD2, BCL2L15, RBM15, FYB1, CYP2W1, ANKS4B, DNASE2B, OR2B11, KCND3, LRRC72, RP1, CPA5, MCCD1, CELA1, NPPA, TEX53, ZBBX, TRIML1, CDH15,
DEPTOR, CACNG3, COLEC10, ADRA1B, TFAP2A, RNASE7, NEK6, STAP1, TBC1D28, PAX9, C20orf204, BTNL2, H2AP, SPN, SGO1, ARMH2, C1QTNF1, PLA2G2C, MAP3K7CL, TMEM235, RORC, ANGEL2, ITIH2, FGF7, TTLL13,
PIGW, THOC5, RRAGC, SLC26A1, WNT16, GOLGA8R, CD160, BSX, PNLIPRP1, RBP4, SPNS1, SLC27A2, TCN1, OR8D4, LRRC71, LRRC36, GDPD3, CPED1, PDE6A, NUGGC, DNAJB13, SPACA6, ITGBL1, MSC
